# CRCGN017_MCF10A.WT.HP_24H:C24

Organism: Homo sapiens
Source: Harmonizome dataset Carcinogenome Chemical Perturbation Carcinogenicity Signatures
Set type: small molecule perturbation
Association: gene-small molecule perturbation associations by differential expression of gene following small molecule perturbation
Measurement: gene expression by L1000 assay

vorinostat 1.11 um perturbation at 24 h in MCF10A.WT.HP (Carcinogenome)

Increased expression (867):
S100A4, PRSS23, UBE2L6, GNAI2, SYNGR3, NUCB2, PRCP, WFS1, TMEM50A, STXBP1, VAT1, PRAF2, POLD4, TIMP2, IGF2BP2, FYN, DYNLT3, HBA1, ABHD6, CEMIP2, RAB31, TUBB2B, ARHGEF3, GLRX, STUB1,
INPP4B, PTGS2, NME7, UBTD1, TUBG2, FCHO1, MLLT11, METRN, SEPHS2, FOXO4, HCFC1R1, ST3GAL5, ACAA1, FGFR4, VPS35, CDK5, TGFBR2, WIF1, OCEL1, LAGE3, SLC2A6, RRAS, SEMA3B, ATP1B1, RNF103,
HIF1A, PTPN1, MARK4, SFXN3, SGCE, MAPK3, CREG1, ASAP3, USP7, ARID5B, PLA2G15, CETN2, RAB3A, NIT1, FHL2, MEGF8, HBB, OXSR1, TRAK2, ABCG1, DHRS7, LTA4H, WDTC1, SOCS2, CLSTN3,
BBS1, HSF2BP, AGER, GAA, EPHB2, CHRNA9, PPP4C, ADRB2, PSME1, FIG4, GHR, SYT17, PSENEN, MAP1LC3C, P4HA2, ITPKC, DYRK3, EXOC2, DHRS2, NIPSNAP1, PHF21A, TCTN1, ETNK2, KIFAP3, FAM107A,
KIAA0040, NISCH, AHNAK2, TSPAN31, PIEZO2, CLDN18, BBS10, GNA12, SETD3, TNNT1, KIF3C, CDIPT, HECTD3, PNRC1, GPC3, CHIC2, IRS1, FANCF, DUSP4, RASL11B, CDKN1C, PEX2, PEG10, IFT57, ADGRE5,
EEIG1, TNS3, ROGDI, CALCOCO1, ATMIN, OTUB2, CD3E, TM4SF20, CRYZ, EPM2AIP1, MAN2B1, CCDC106, TM4SF1, MOSPD3, FKBP1B, PRKCQ, NEDD9, ORAI3, COL21A1, CNPY4, MKRN3, SLCO2A1, BNIP3L, CAMK2N1, SULT1A2,
PBXIP1, STX5, PM20D1, STX7, SLC6A14, MINDY1, CLEC16A, ACOT8, ALDH3A2, CADM1, TM7SF2, GNAZ, CBR1, GDI1, ZNF528, SFTPC, TMSB15B, RGS10, FBXO2, LMAN2L, SNX15, DHRS1, STN1, SFTPA2, DMBT1,
DRAP1, LSR, RAB11FIP1, DECR1, FGF9, MVP, DENND5B, RABAC1, DBN1, IFT52, BMPR2, NDNF, PIK3C3, ABCD3, GRM3, CTSA, SMIM29, NKAIN1, SH3BGRL3, SPSB1, EXD2, ITGAV, EFNA3, PIK3R3, PCDH12,
GNB5, KHDRBS2, SPAG16, NUCB1, TNFRSF1A, EIF4A2, PDCD4, ZNF606, ETHE1, ABLIM3, PSG7, ZNF415, ARL3, SKIC2, RAB6B, RAB4B, STX1A, DOCK1, DHCR24, TMEM59, ANXA9, NHERF1, MBD5, SNX24, DGKA,
ELOVL4, AKR1A1, IFT70A, TSPAN13, DNAJB2, HSPB8, HOXB13, ANO10, BAD, CIB2, KCTD11, DCTN1, TANC2, REEP1, L1CAM, KIF3B, NOD2, SLC16A2, SH3BP5, DFFA, PACS1, CA6, CALCA, CYP19A1, CNRIP1,
BMP6, PLPPR2, RDH14, TMEM132A, NXPE3, KIF5C, TRIM23, RTN2, PPP1R11, FAM114A1, BLVRB, TXNRD1, KLRC1, SETBP1, PRKAA2, DNAH7, IQSEC3, AGBL5, BTNL8, BCORL1, MMD, CORO1A, CCL20, CCDC170, GRINA,
PALM2AKAP2, GM2A, CD55, PADI1, IFT38, SLC25A20, EHD2, TBC1D19, SPAG4, DDX25, SRP14, WDR44, CST4, SLC9A1, EPB41L1, HPSE, ZFHX3, MRNIP, LCMT1, SEMA3A, NEFH, GSTA3, SNCG, MAF, RTF2,
RUSF1, SERPINA5, PPP2R5B, RBBP9, RNLS, AAMDC, PCYOX1, IFI6, SIK2, PRSS8, TSPAN6, MAPK8IP1, SARAF, ADGRL1, SH2D1A, SMIM41, OSBPL9, MAOB, CYB5A, MLLT3, ZNF277, TRAPPC6A, POM121, KIF1A, ZNF226,
MYH9, CST2, BACE2, PLCB3, DBNDD1, WBP1L, BCL2L1, CLBA1, FAM131B, LMBRD1, SCGB1A1, FAM131A, CHST15, STUM, SYNDIG1, SEMA3G, ABCA7, PKD2L1, DIO3, MFAP2, RUNX1, GNAI1, ATOSB, CST8, PRRG1,
PRDX5, CCN5, IDS, TRIM36, PEX10, MYC, EYA1, MAP7, NUDT6, CDYL, LITAF, MBOAT7, ARHGAP29, FXYD7, NQO2, DHX40, CCDC6, TWF2, PSEN2, ADAM28, MAPKAPK2, MYH11, PHKB, CNOT4, CLDN5,
ROBO1, ARL17B, TCEA2, GPC1, TFF2, PTK2B, YPEL5, DSTN, CSF1R, ACAD10, CD47, UBXN2B, CDK5R2, TUBB4A, ALS2CL, RAP2A, DUSP14, ELL3, FGD6, USP33, RBKS, GSTM3, MFSD1, ERI3, CDA,
GABARAPL2, TEX2, GZMM, CHMP2A, SMPDL3A, SH3GL3, TMCC1, SOX3, FOXF1, SCN1A, PLXNA3, BCKDK, CHGA, EFNB1, ADRA2C, TRIM62, FAXDC2, NRCAM, TTBK2, FAH, CD7, PINK1, EMP2, SFTPD, EID1,
TFPI, DHX32, TTLL1, KRT8, SKIC8, FLVCR2, SLC19A3, SEMA3C, RAB26, ASIC1, CCL27, CTSH, GNG7, BBS9, SEMA4F, MAPRE3, THTPA, COG5, ATP8B2, HEBP1, GRN, MFF, NDRG1, APPL2, NDRG3,
SPI1, OSBPL7, KIAA0319, BLVRA, BBS7, BET1L, ODAM, CSTPP1, MANBA, CLTC, TM9SF2, LZTFL1, SNN, CARMIL1, SLC35A1, CRELD1, ATP7B, ANTKMT, FAM8A1, TMEM74B, ELOB, IGF1R, EIF3L, TSHZ2, NXPH4,
RNF167, WASF3, ZNF816, PNPLA3, S100A14, PHC1, CDR2L, GRK5, PPFIA4, CAP1, REPS2, IQGAP2, LPCAT1, CSDC2, SERPINE2, FNBP1L, ATP1A4, EZR, MIDEAS, SULT1C4, PPFIA3, RPRM, PDE11A, FBXL2, PPARGC1A,
KIAA0513, VASH2, TMPRSS15, GNPAT, MELTF, HS1BP3, FCN1, DKK3, SCGB1D1, RHBDF2, PBX1, IST1, MYLK, HCN2, DNAJC4, MMP24OS, SLC67A1, SSBP2, VPS8, PLEKHA2, IFT140, ATP6V1A, ZNF14, CCS, MMP19,
ALDOC, LHPP, JARID2, DAAM1, TMEM45A, FLNA, PNPLA4, ZC4H2, IL33, PFKFB4, OSBPL2, ZKSCAN4, RAB8B, OR7A5, CCDC85B, ASCL1, UBL5, ACD, TRPC1, DNAL4, FNDC4, DNASE1L1, ADGRF1, DALRD3, RAP1GAP,
CTSF, RAP1A, NYNRIN, ABHD4, PDZD7, AP4S1, ARHGEF18, CD8A, PRKCD, DDR1, AOX1, FPGT, KDM5B, LOC102723713, ASCC1, KLC3, SPATA7, TPMT, NCF2, NEDD4L, CACNB3, RAB11FIP3, AQP2, IGF2R, FGFR1,
TSEN34, ZNF419, ZC2HC1A, SYT13, NPC1, GPRIN2, CDK2AP2, PLCB1, ZBTB22, RB1CC1, PSG4, NDUFC2, MATN2, CD101, PROS1, LANCL1, LRRC42, KRT3, DENND2D, KRT2, CLPTM1, KCNA3, SH3PXD2A, ABHD17B, AP3S1,
ZNF580, LPCAT3, COBL, MCC, IFT81, TGFB2, MAGED2, NPY1R, TOP6BL, SPCS1, IL2RG, LYVE1, EFHC1, IDH1, MARCHF2, SYT12, RAMP2, TMEM164, ITPRID2, SLC50A1, ATP6V0A1, WFDC1, CLU, NTAN1, INSIG2,
SLC17A5, TSC22D3, PRR7, NECAB3, RRS1, KCTD17, TCF7, MACIR, PAGE1, TSR3, SORBS1, AHCYL2, MAGEA8, TNRC6B, ATP6AP1, RHOC, CLDN10, PGPEP1, ABCA3, SLC25A44, METTL22, TMEM184C, CGRRF1, CEPT1, ROM1,
ATP13A2, MGAT4A, GRIN2C, TSNAXIP1, ATG2A, ZIC1, CRLF1, TOM1L2, RARA, PMP22, DNAH3, ZNF629, E2F5, NBEAL2, CD28, MEX3C, CXCR6, GALNT2, ZNF155, SLC16A10, HUNK, INO80B, TGFBI, CSF3, TMEM127,
DSTYK, SDC3, HHIPL2, CPM, SLC35E3, SH3BP4, BCL9, AQP1, HPGDS, LRRC36, XPNPEP2, KITLG, PITPNM1, FAM114A2, LCK, GDE1, GIPC1, LIFR, CHMP1B, MGP, ROBO3, UST, HMBOX1, SPTSSA, CPTP,
SPDEF, LIN7B, LOC128966601, GPC5, STAU2, RAB3B, ADGRG1, LMTK1, WWC1, BOLA2B, ACBD4, CRX, CLUL1, CD3D, MMAB, CACNB4, CLSTN2, UBE2V1, DDHD2, ITM2C, EPPK1, STX12, FGG, EPS15, ING4,
PTPRU, TMEM14B, ASIC4, DNM3, USP46, PDK4, CD8B, BTBD3, ZNF365, JUND, DLGAP4, DLX4, ABHD8, ENO2, ENTPD3, TKTL1, SGMS1, SMPD3, WHRN, POU3F4, LORICRIN, UCP2, LAMP2, GTF3C1, MFGE8,
GOLGB1, DZIP3, CTSW, USP9X, ZKSCAN1, SVEP1, RAI2, ZKSCAN3, UNC13A, CNTNAP1, AKR1C3, SERGEF, LPO, FLRT2, TRIM16, TUSC2, DCBLD2, F2RL1, INHA, FLOT1, ABCB9, CXCL5, RNF11, TMEM40, FBLN5,
BRINP2, MYH3, MYOD1, SHARPIN, SYN3, ECE1, KIAA0930, SLC22A5, VPS13D, ITM2A, SNAP29, KCNQ1, PALLD, ATP6AP2, SLC44A4, KIAA0319L, DNAJB1, MAPT, ETAA1, TMEM115, CYFIP2, SPANXA1, COPA, NRXN2, CCNG2,
CYP4F12, CSNK2B, ACOT13, EPN2, ZSCAN26, ANOS1, LOC124907012, VPS13B, PIGN, PCDH1, KCNMB4, EIF5AL1, PPP1CC, AMELY, AQP5, MMP24-AS1-EDEM2, AFF3, PRKCZ, CATSPER2, KIRREL1, LRP10, ATP1B3, KLHL9, CD6, LRRC49,
ZNF556, PGLYRP4, ALOX15B, KLRC3, LEF1, LCT, DNM1, TPPP3, CYP17A1, MKLN1, ITFG1, BCAS1, DNAJA2, NOPCHAP1, EPHX1, SLC24A3, HOMER2, CD2, KANK3, TRIM3, CAMLG, LDLRAD4, S100A3, RNF19A, CTSB,
IL37, LMAN1L, PAFAH2, BTN2A2, KDM6B, ADARB2, ATP6V0E2, FBXW11, GALNS, SIGLEC6, RPS6KC1, KCND1, HSD11B1, PLCD1, TIPARP, PTMS, DNASE1L2

Decreased expression (714):
UBE2C CCNB2 CDC45 CDC20 ADI1 ISOC1 PLK1 KIF14 CDK1 PCNA CCNA2 ATF5 POLE2 MRPS2 NUP85 KIF4A CDCA8 TOP2A KIF20A SLC5A6 NCAPH MSRA ASPM EXO1 SUV39H1
NCAPG2 SPAG7 KEAP1 TTK CD81 HMMR TROAP EZH2 PCBD1 FANCI BIRC5 AURKA PSRC1 SPC25 CKS1B DCK PARP2 TUBB6 DEPDC1 CD320 HJURP NUSAP1 PRC1 BORA CHEK1
ZWINT MAD2L1 EXOSC8 MCM5 CDT1 KIF11 NDC80 SKA1 TK1 RACGAP1 PSMG1 NEK2 CENPA MCM10 FIRRM CHAF1B YKT6 LBR SMPD4 SHCBP1 KIF18A MYBL2 PBK POLE CCNB1
TIPIN CDC6 GINS2 BRCA1 FOXM1 CEP55 DONSON DLGAP5 SPAG5 LDHB GINS3 KIF23 KIF15 CENPE ERCC6L EXOSC4 TRIP13 DTL DNMT1 VRK1 MCM7 TLCD3A UBR7 STIL MCRS1
DTYMK FBXO5 SARS2 KRT14 BID CASC3 RRM2 CCNF MELK FEN1 DBF4 PUM3 TACC3 RFC3 DNA2 AURKB MKI67 DNAJC9 TMPO BLM GINS1 LMNB1 NUDT15 GTSE1 SMC4
AKAP8 CENPN FXN TIMELESS PCNT ELAC2 TEX30 CENPM FABP5 CENPU PPIE MCM3 PMM2 NUP54 YJU2 IPO4 BAZ1A RFC5 TDP1 KIF18B RCC1L ASF1B AHSA1 POLK GDF15
OIP5 PMF1-BGLAP MAK16 PTS HMGB2 THOP1 DSN1 CHAF1A PARPBP STMN1 CENPC SRSF2 BCL7B KAT5 POLA2 TCERG1 ACOD1 ENTR1 MCM6 RPIA DNM1L ECT2 EXOSC9 IMP4 NDC1
MYO19 RAD51AP1 PRPF3 PAXIP1 TPX2 NSD2 PUS1 CCDC59 TUBGCP3 GEMIN4 ATAD2 ARAF CLN6 CDCA3 POLD1 UCHL5 PARVB THUMPD2 MIS18BP1 HOXA5 HERC6 RAB33B CIRBP MRM3 WDR18
SNRPA NEIL3 C2CD5 UPF3B ASCC3 HMGB1 RBM6 PIMREG INTS15 ARHGAP19 DERA RAD51 DNAJA3 ABT1 CLUH TXLNA H2AX DUSP2 PTGES3 JMJD6 PLK4 UBXN8 PFAS NMI CDC25A
MIS18A POLE3 CASP3 MRPL58 LANCL2 DDX56 EIF5 MRPL35 AUNIP DSCC1 LRIG1 TIMM44 TARBP2 KNTC1 CKAP2 CBR3 DEK E2F8 POLR2D AVEN MEPCE TCOF1 CENPI ZNF282 SPDL1
MAPK13 LSM6 ANP32E NCAPG PLP2 SPRY2 GALE GLOD4 ACOT2 PTTG1 DDX39A KIFC1 HNRNPM NUDT1 FANCG RPN1 PSMB10 MCM9 HAUS3 ORC6 TFB2M FKBP11 CBX5 NEMP1 SLBP
RXYLT1 COIL TRMT13 APOBEC3A_B TFAM DDX54 HAUS7 MGA WASHC4 PRPF8 GTPBP6 HMGN2 WDHD1 KANSL2 MRPL46 RSRC2 RABGGTA NLE1 SAP30BP TTC31 NLRP4 PCCB UTP25 AK8 POLR3K
ARID4B YEATS4 REXO4 MRPS7 WDR62 GAR1 CEP192 EIF4H MORC3 FUT4 PAFAH1B2 SMAGP NELFB ANKRD10 PILRB RFC2 CDC25C PHF2 ZBTB35 DDB2 NOC4L PSMC3IP CETN3 BRIX1 METTL1
USP1 RFWD3 USPL1 HSPA8 RRP9 NFKBIB DENND4B PMS1 RRM1 NUP155 NEK3 NXT1 SMN2 BCS1L SNRPA1 NAT10 NUBP2 RBL1 INTS7 COQ2 MED17 MRGBP NCLN PCLAF GREM2
USP39 DDX10 TATDN2 NUP133 UBAC1 SMC5 UMPS HELLS ZWILCH USP19 PRPF4 QTRT1 VCPKMT AEN NOP16 URGCP DAZAP1 MED27 PUF60 TACO1 RFC4 ZNF207 RPAP3 MRPS34 NDUFS4
HSPD1 RBM28 MRPL9 ARHGAP11A LAMP5 BASP1 NEK7 PLOD3 MRTO4 TIMM13 IGFBP7 POLR1E NOP14 TPK1 CKS2 WDR46 NDUFAF4 NOL11 GEMIN6 HEATR1 PMPCA SREK1 ENOSF1 TUBGCP4 MMADHC
ANAPC10 CNDP2 TP53 YRDC GNE AGAP4 SHMT1 DCP2 CS MCM4 TMEM39B BUB1 DDX11 HOXA10 AIMP1 LSM12 TAF1A XPO4 PUS7L RYR1 H2AZ1 MRPL39 HNRNPDL TNIP2 RABEPK
NAXD SLF2 FPGS ANP32B FANCA TJP2 HROB RPL39L CNTRL CCNE2 PTMA WARS2 QTRT2 THG1L CTDNEP1 XRCC6 PPP3CC MYDGF NUP42 DCPS AHCTF1 TTF1 PLEKHJ1 GPX7 FAIM
NUP43 PAF1 ESPL1 SRSF3 SLC39A1 FAM13A SAP30 HADH HSPB7 SERPINH1 TMEM267 CYCS RRP15 MTHFD1 BTN2A1 HAT1 ARMCX5 MTX1 UTP20 NAA16 BTG3 HDHD5 TRAP1 ECHDC1 SMNDC1
TRMO PSMC1 GMNN KIF22 CIAPIN1 PTBP1 TRAIP TRIP6 LSM7 RANGAP1 NGRN TPGS1 RIOX1 STAG2 ZCCHC10 SHPK CHEK2 VCP TWF1 PARP1 CDKN3 TFDP1 MRPL15 SESN1 WRAP73
USP13 PDSS1 HNRNPA2B1 HOXB7 SRSF7 MOK TTC27 DPH2 CDCA4 ERAP2 CDC7 MRPS31 MSH2 DHX30 MPHOSPH9 ACTL6A SLC38A10 TRMT5 TRMT2A MTERF3 DNAJC5 RPP30 RAD54B SMYD5 SAE1
RMI1 CLPB FN3KRP TRA2B TYMS DNAJC2 NOL8 NDUFB2 DHFR SLC2A8 PPIF NIP7 RPP25 MTPAP SNUPN PSAT1 YARS2 SEPHS1 GPATCH2 BUB1B TBCE WEE1 SLC3A2 CSTF2 POLR3D
AARSD1 NSMAF AIMP2 SFMBT1 PGM1 POM121C CENPF MRM1 POLR1A ASXL2 NCAPD2 RASSF1 ANAPC1 HNRNPAB NCAPD3 G3BP1 MSH6 CCNO SLC20A2 PDCL3 TMEM185B DPAGT1 SNRNP40 SLC17A9 SNRPC
RCC1 PRRX2 UBE2S ITGAE ADGRA3 HOXA10-HOXA9 WDR12 BMS1 ILF2 PPFIBP2 CNOT9 EIF6 BCLAF1 KANK1 MED28 MAT2B DUS1L RBM23 TMEM243 POLA1 FAM174C TYK2 DCTD TIMCC MRPL4
ACIN1 SUPT16H NOL12 ITGB3BP TMED1 KDM7A FASN TSSC4 CHTOP VRK2 IMPA1 OSGEP ALG5 CDKN2AIP LSM5 TRIM28 KIF20B UCK2 NEIL1 SSH1 TIMM23 PA2G4 LOC128125814 UPF2 MTRR
FAM168B EXOSC5 SF3A3 RBM14-RBM4 CDC25B IARS1 METTL4 SF3B3 RAN SUZ12 JADE2 SMAD5 RAD51C CUL5 NDUFS1 SETX COX10 SRRD PPRC1 PHKA1 GCN1 AIFM1 XPO1 RBM47 UTP18
POP7 RABL6 SLC25A15 KRI1 MSANTD2 TADA2A EOGT ENOX2 TRAF1 CENPS-CORT EEF1E1 SUCLG2 YY1AP1 FAM111A GYG1 TBC1D10C USP18 COL16A1 LSG1 ERCC3 ZNF692 CKMT2 KXD1 MLST8 PPIG
SMCO4 HNRNPD STAP2 ASPSCR1 SMC3 HNRNPA1 PPP2CA FBXO7 MYG1 RNPEP GUF1 LARP7 KCTD9 MDC1 ZBTB32 TP53RK PSMD5 PTPN3 SIGMAR1 CYP20A1 RPAIN PSMD11 EFS NUP58 FAM149A
INTS6 COPS3 NNT TEDC2 SEC16A POLR1F CEP15 HMBS HOXB9 ZFPM1 CTPS1 PMCH MED15 GRPEL1
